# BRD-K36038115_-666_HEPG2_6.0_h_10.0_um

Organism: Homo sapiens
Source: Harmonizome dataset LINCS L1000 CMAP Signatures of Differentially Expressed Genes for Small Molecules
Set type: small molecule perturbation
Association: gene-small molecule associations by differential expression of gene following small molecule perturbation
Measurement: gene expression by L1000 assay

Increased expression (54):
- UCHL1 (ubiquitin C-terminal hydrolase L1)
- TSKU (tsukushi, small leucine rich proteoglycan)
- NOL3 (nucleolar protein 3)
- S100A2 (S100 calcium binding protein A2)
- F12 (coagulation factor XII)
- TUBB2A (tubulin beta 2A class IIa)
- TRIM16 (tripartite motif containing 16)
- CDKN2A (cyclin dependent kinase inhibitor 2A)
- SLC27A3 (solute carrier family 27 member 3)
- CAV1 (caveolin 1)
- ITGAM (integrin subunit alpha M)
- GCLC (glutamate-cysteine ligase catalytic subunit)
- ZNF395 (zinc finger protein 395)
- AKR1B10 (aldo-keto reductase family 1 member B10)
- CSTA (cystatin A)
- HOPX (HOP homeobox)
- TACSTD2 (tumor associated calcium signal transducer 2)
- KRT13 (keratin 13)
- HPGD (15-hydroxyprostaglandin dehydrogenase)
- G6PD (glucose-6-phosphate dehydrogenase)
- EMP1 (epithelial membrane protein 1)
- NSG1 (neuronal vesicle trafficking associated 1)
- RGCC (regulator of cell cycle)
- MEST (mesoderm specific transcript)
- BLVRB (biliverdin reductase B)
- COPS7A (COP9 signalosome subunit 7A)
- EPN2 (epsin 2)
- CRABP2 (cellular retinoic acid binding protein 2)
- SERPINB13 (serpin family B member 13)
- CD47 (CD47 molecule)
- EFS (embryonal Fyn-associated substrate)
- SCGB1A1 (secretoglobin family 1A member 1)
- CA12 (carbonic anhydrase 12)
- COLEC12 (collectin subfamily member 12)
- CAV2 (caveolin 2)
- ZNF586 (zinc finger protein 586)
- ME1 (malic enzyme 1)
- CLDN4 (claudin 4)
- NES (nestin)
- ALDH3A1 (aldehyde dehydrogenase 3 family member A1)
- VEGFA (vascular endothelial growth factor A)
- KRT5 (keratin 5)
- SLC7A11 (solute carrier family 7 member 11)
- SFTPB (surfactant protein B)
- SFTPA2 (surfactant protein A2)
- TNFSF10 (TNF superfamily member 10)
- VPS72 (vacuolar protein sorting 72 homolog)
- YBX3 (Y-box binding protein 3)
- ABHD4 (abhydrolase domain containing 4, N-acyl phospholipase B)
- ADORA2B (adenosine A2b receptor)
- BCHE (butyrylcholinesterase)
- LAMA4 (laminin subunit alpha 4)
- S100A9 (S100 calcium binding protein A9)
- SFN (stratifin)

Decreased expression (49):
1060P11.3, ADD3, ADIRF, ALCAM, AREG, ATP6V0E1, CGA, COL10A1, COMP, CPS1, CYBA, DACH1, DACT1, DLK1, EFHD1, EPHA3, FBLN5, FBN1, GCH1, H4C3, HACD2, HOXC6, IL1R1, ITGAV, LEFTY1,
LY75, NID2, NKTR, NPY1R, NTS, PCDH9, PCSK1, PDE1A, PEG3, PIP4K2C, PPM1H, RBM34, RBP4, RPS11, S100P, SERPINA1, SERPINA6, SFPQ, SLC27A2, THBS1, TMEM47, TNFAIP3, TSPYL5, ZNF721
